# MCU

Organism: Homo sapiens
Source: Harmonizome dataset CM4AI KOLF21J CRISPRi Gene Perturbation Atlas
Set type: gene perturbation
Association: gene-gene perturbation associations by differential expression of gene A following perturbation of gene B
Measurement: gene expression by RNA-seq

mitochondrial calcium uniporter. This gene encodes a calcium transporter that localizes to the mitochondrial inner membrane. The encoded protein interacts with mitochondrial calcium uptake 1. Alternative splicing results in multiple transcript variants. [provided by RefSeq, Jul 2012] (NCBI Entrez Gene Database, 90550)

Increased expression (232):
TREM2, EPB42, NME8, TMEM191B, WT1, PDE7B, PTH2, SLC15A5, APOA2, ASB10, KMT2C, GSTM5, CLEC19A, COLEC10, GPR55, GPR52, CABP4, SLC35G6, MBLAC1, GLYAT, UPB1, CASP5, RRAD, NEU4, MYCT1,
GIMAP2, VSX1, CAPS, WRAP53, MYO1G, SP5, C2orf78, CSNK2A3, PRDM1, STEAP4, GAD1, IL2RA, TREML2, SUSD2, SFTPB, TPSD1, ABCG4, BHLHE40, DEFB124, LRRC10B, MOGAT3, SLC28A3, KIF2B, FAM9B, FGF20,
CIROZ, STMN4, FMO2, APOBEC3H, ACSL5, OR1C1, NHLH1, ASB9, SRPK2, DYNLRB2, F5, MGAT4D, ALX4, TEKTL1, LITAFD, IQCN, GSTT4, CCDC187, H1-6, SELENOT, NFIX, ALDOB, OTOF, CSAG3, DYNAP,
ABCB11, MAG, ITK, SPMAP1, OASL, IZUMO4, GRXCR1, HBA2, OVGP1, HRH1, AGTR1, LIX1, TMEM235, LRRC71, TIMD4, OOSP1, S100P, TCF23, PIWIL1, MIA, DMBX1, SIM2, TMCO2, CLEC12A, CMTM5,
GPR150, RAD51AP2, EFCAB3, KLHL1, THTPA, CXCR5, DGCR6, PCP2, C16orf78, KLHDC1, CASQ2, CASS4, OR9Q1, GOLGA8Q, PLA2G5, LRRC46, GNA15, OR56A3, OR56A4, LCT, NMBR, MAMLD1, ABCB1, SULT1E1, COL9A2,
ANKRD53, TPPP3, CLEC9A, DMRT3, DAW1, DLX3, DMRTA2, MUC7, LY6G6D, ENTPD8, SHISA8, MUC13, CHRFAM7A, MS4A1, HOPX, KLK15, KLK5, OR4D1, CCDC87, PADI1, FRMPD1, TEX36, CCDC169, CLCNKB, SYTL4,
MAPK8IP2, CETP, LAMP5, MMP12, CHRDL2, CCDC83, NRSN1, NFE2, WNK4, VPREB3, IRX3, MS4A12, LRRC74A, ASCL2, APOL1, MLC1, SLITRK1, ABCA10, PATE1, ROM1, PRR15L, MZB1, WDFY4, TCF21, ANKRD62,
NLRP14, INPPL1, CDKN3, C1orf53, DDA1, STXBP5L, OTOA, CD86, CRIM1, CYB5D1, DERA, GNG4, SPEN, PRRC1, APOLD1, IDS, PPIL2, DHRS2, SRR, RASGRP3, TLCD5, CYC1, EWSR1, PDK3, DNAJC7,
RPL29, NHSL1, DHRSX, NEU3, NLRC3, TRIT1, EIF4A3, COL6A1, MUTYH, RRP12, GNA14, TBL2, LAMP2, SMURF2, CRYZ, SRSF6, ERBIN, SBK2, KANSL1, H3C6, ICE2, ONECUT2, FOXRED2, INTS15, WTIP,
ELF3, FOXP1, PRR7, HECW1, RNF208, UQCC3, TMEFF1

Decreased expression (104):
- GABBR1 (gamma-aminobutyric acid type B receptor subunit 1)
- GJA5 (gap junction protein alpha 5)
- HSCB (HscB mitochondrial iron-sulfur cluster cochaperone)
- PLIN4 (perilipin 4)
- ZNF469 (zinc finger protein 469)
- TIGD6 (tigger transposable element derived 6)
- SLC35G2 (solute carrier family 35 member G2)
- RFX4 (regulatory factor X4)
- MANSC4 (MANSC domain containing 4)
- CNBD2 (cyclic nucleotide binding domain containing 2)
- MCU (mitochondrial calcium uniporter)
- WNT5B (Wnt family member 5B)
- CYP7B1 (cytochrome P450 family 7 subfamily B member 1)
- PTBP2 (polypyrimidine tract binding protein 2)
- SOD1 (superoxide dismutase 1)
- TMEM92 (transmembrane protein 92)
- PWWP3B (PWWP domain containing 3B)
- AGER (advanced glycosylation end-product specific receptor)
- ASIC1 (acid sensing ion channel subunit 1)
- ANAPC2 (anaphase promoting complex subunit 2)
- PPM1A (protein phosphatase, Mg2+/Mn2+ dependent 1A)
- SPDYE2B (speedy/RINGO cell cycle regulator family member E2B)
- MATCAP2 (microtubule associated tyrosine carboxypeptidase 2)
- CFAP157 (cilia and flagella associated protein 157)
- IFT70B (intraflagellar transport 70B)
- BIN2 (bridging integrator 2)
- ITGB1BP2 (integrin subunit beta 1 binding protein 2)
- LOC124903233 (uncharacterized LOC124903233)
- LDHC (lactate dehydrogenase C)
- TMEM79 (transmembrane protein 79)
- OR10A2 (olfactory receptor family 10 subfamily A member 2)
- CNTFR (ciliary neurotrophic factor receptor)
- OR10AG1 (olfactory receptor family 10 subfamily AG member 1)
- ZEB2 (zinc finger E-box binding homeobox 2)
- TMPRSS5 (transmembrane serine protease 5)
- PCDHB6 (protocadherin beta 6)
- CFAP65 (cilia and flagella associated protein 65)
- TNNI1 (troponin I1, slow skeletal type)
- DRICH1 (aspartate rich 1)
- DNASE1L2 (deoxyribonuclease 1 like 2)
- BTNL2 (butyrophilin like 2)
- ITGA11 (integrin subunit alpha 11)
- PRSS50 (serine protease 50)
- SPI1 (Spi-1 proto-oncogene)
- OR2F1 (olfactory receptor family 2 subfamily F member 1)
- HLA-DOB (major histocompatibility complex, class II, DO beta)
- SPTBN5 (spectrin beta, non-erythrocytic 5)
- OR14A16 (olfactory receptor family 14 subfamily A member 16)
- PENK (proenkephalin)
- CSDC2 (cold shock domain containing C2)
- PINX1 (PIN2 (TERF1) interacting telomerase inhibitor 1)
- ZFYVE27 (zinc finger FYVE-type containing 27)
- NPIPB5 (nuclear pore complex interacting protein family member B5)
- PDGFC (platelet derived growth factor C)
- SLC24A3 (solute carrier family 24 member 3)
- CDK3 (cyclin dependent kinase 3)
- MAN1B1 (mannosidase alpha class 1B member 1)
- DLEU7 (deleted in lymphocytic leukemia 7)
- ROBO1 (roundabout guidance receptor 1)
- CAPN3 (calpain 3)
- DDX47 (DEAD-box helicase 47)
- FOXP2 (forkhead box P2)
- SDF4 (stromal cell derived factor 4)
- MTMR2 (myotubularin related protein 2)
- SLC4A3 (solute carrier family 4 member 3)
- TADA1 (transcriptional adaptor 1)
- CSTPP1 (centriolar satellite-associated tubulin polyglutamylase complex regulator 1)
- ACTR5 (actin related protein 5)
- SIKE1 (suppressor of IKBKE 1)
- KCNA3 (potassium voltage-gated channel subfamily A member 3)
- TEAD2 (TEA domain transcription factor 2)
- LAT2 (linker for activation of T cells family member 2)
- UBE2E2 (ubiquitin conjugating enzyme E2 E2)
- CYRIB (CYFIP related Rac1 interactor B)
- SDHB (succinate dehydrogenase complex iron sulfur subunit B)
- HOOK3 (hook microtubule tethering protein 3)
- WWC2 (WW and C2 domain containing 2)
- ARL9 (ARF like GTPase 9)
- LATS1 (large tumor suppressor kinase 1)
- ZFP82 (ZFP82 zinc finger protein)
- LMNB1 (lamin B1)
- ZNF592 (zinc finger protein 592)
- TSSK3 (testis specific serine kinase 3)
- ZNF442 (zinc finger protein 442)
- NCKIPSD (NCK interacting protein with SH3 domain)
- ADORA2B (adenosine A2b receptor)
- TTLL12 (tubulin tyrosine ligase like 12)
- PUDP (pseudouridine 5'-phosphatase)
- BRD2 (bromodomain containing 2)
- YARS1 (tyrosyl-tRNA synthetase 1)
- PDGFRB (platelet derived growth factor receptor beta)
- CACNB3 (calcium voltage-gated channel auxiliary subunit beta 3)
- HRC (histidine rich calcium binding protein)
- DDX5 (DEAD-box helicase 5)
- PTPRT (protein tyrosine phosphatase receptor type T)
- AKAP11 (A-kinase anchoring protein 11)
- CYP1B1 (cytochrome P450 family 1 subfamily B member 1)
- FAM184B (family with sequence similarity 184 member B)
- C2orf76 (chromosome 2 open reading frame 76)
- MON1B (MON1 vesicular trafficking associated B)
- ZNF614 (zinc finger protein 614)
- NT5DC1 (5'-nucleotidase domain containing 1)
- SEMA6B (semaphorin 6B)
- IER3IP1 (immediate early response 3 interacting protein 1)
